CRCGN016_MCF10A.WT.HP_24H:I18
Homo sapiens, Harmonizome dataset Carcinogenome Chemical Perturbation Carcinogenicity Signatures

ditiocarb-sodium-trihydrate 11.03 um perturbation at 24 h in MCF10A.WT.HP (Carcinogenome)

Set type: small molecule perturbation
Association: gene-small molecule perturbation associations by differential expression of gene following small molecule perturbation
Measurement: gene expression by L1000 assay

Increased expression (14):
ADGRE5, PPARG, DYRK3, AGR2, DHRS2, SRC, UGDH, CCNA1, GPATCH8, AMDHD2, IGHMBP2, ACAA1, PXMP2, RPP38

Decreased expression (6):
TXNDC9, DNTTIP2, CANT1, BASP1, GDF15, NVL
